BRD-A71390734_4-Demethoxydaunorubicin hydrochloride (65)_NCIH2073_6.0_h_0.08_um
Homo sapiens, Harmonizome dataset LINCS L1000 CMAP Signatures of Differentially Expressed Genes for Small Molecules

Set type: small molecule perturbation
Association: gene-small molecule associations by differential expression of gene following small molecule perturbation
Measurement: gene expression by L1000 assay

Increased expression (79):
- GADD45A (growth arrest and DNA damage inducible alpha)
- HSPB8 (heat shock protein family B (small) member 8)
- SASH3 (SAM and SH3 domain containing 3)
- E2F2 (E2F transcription factor 2)
- AMACR (alpha-methylacyl-CoA racemase)
- SLC47A1 (solute carrier family 47 member 1)
- TNNC1 (troponin C1, slow skeletal and cardiac type)
- BLCAP (BLCAP apoptosis inducing factor)
- AGR2 (anterior gradient 2, protein disulphide isomerase family member)
- RPS6KA1 (ribosomal protein S6 kinase A1)
- PDLIM1 (PDZ and LIM domain 1)
- RETREG1 (reticulophagy regulator 1)
- GPC1 (glypican 1)
- RPS27L (ribosomal protein S27 like)
- CYTH1 (cytohesin 1)
- SLC26A2 (solute carrier family 26 member 2)
- DDB2 (damage specific DNA binding protein 2)
- TRIM22 (tripartite motif containing 22)
- FUCA1 (alpha-L-fucosidase 1)
- DMAC2L (distal membrane arm assembly component 2 like)
- LGR5 (leucine rich repeat containing G protein-coupled receptor 5)
- CXCL13 (C-X-C motif chemokine ligand 13)
- IL1RN (interleukin 1 receptor antagonist)
- SERPINE1 (serpin family E member 1)
- KRT6A (keratin 6A)
- LRP10 (LDL receptor related protein 10)
- PTGES (prostaglandin E synthase)
- TAP1 (transporter 1, ATP binding cassette subfamily B member)
- GDF15 (growth differentiation factor 15)
- SLC27A3 (solute carrier family 27 member 3)
- FAS (Fas cell surface death receptor)
- RELB (RELB proto-oncogene, NF-kB subunit)
- IER5 (immediate early response 5)
- HCP5 (HLA complex P5)
- 1060P11.3
- GSN (gelsolin)
- WDR45 (WD repeat domain 45)
- CCL2 (C-C motif chemokine ligand 2)
- NOP53 (NOP53 ribosome biogenesis factor)
- TNFSF10 (TNF superfamily member 10)
- SFN (stratifin)
- HLA-C (major histocompatibility complex, class I, C)
- EIF5A (eukaryotic translation initiation factor 5A)
- S100A2 (S100 calcium binding protein A2)
- MIR22HG (MIR22 host gene)
- CHGB (chromogranin B)
- ALDH5A1 (aldehyde dehydrogenase 5 family member A1)
- FHL2 (four and a half LIM domains 2)
- MYL6B (myosin light chain 6B)
- LGALS3BP (galectin 3 binding protein)
- WFS1 (wolframin ER transmembrane glycoprotein)
- TNFRSF10B (TNF receptor superfamily member 10b)
- CTSB (cathepsin B)
- SESN1 (sestrin 1)
- SOCS2 (suppressor of cytokine signaling 2)
- IGFBP2 (insulin like growth factor binding protein 2)
- FADS3 (fatty acid desaturase 3)
- MSX1 (msh homeobox 1)
- MICALL1 (MICAL like 1)
- DUSP14 (dual specificity phosphatase 14)
- ZMAT3 (zinc finger matrin-type 3)
- PDE4DIP (phosphodiesterase 4D interacting protein)
- RAMP1 (receptor activity modifying protein 1)
- CST3 (cystatin C)
- HLA-B (major histocompatibility complex, class I, B)
- PTGS2 (prostaglandin-endoperoxide synthase 2)
- GADD45B (growth arrest and DNA damage inducible beta)
- ASCC3 (activating signal cointegrator 1 complex subunit 3)
- GNA11 (G protein subunit alpha 11)
- GSDME (gasdermin E)
- MED24 (mediator complex subunit 24)
- INPP1 (inositol polyphosphate-1-phosphatase)
- EFNB2 (ephrin B2)
- SLC1A3 (solute carrier family 1 member 3)
- CDKN1A (cyclin dependent kinase inhibitor 1A)
- IFI27 (interferon alpha inducible protein 27)
- BAX (BCL2 associated X, apoptosis regulator)
- FDXR (ferredoxin reductase)
- C2CD2 (C2 calcium dependent domain containing 2)

Decreased expression (112):
- A2M (alpha-2-macroglobulin)
- ACAT2 (acetyl-CoA acetyltransferase 2)
- ADGRG6 (adhesion G protein-coupled receptor G6)
- ALB (albumin)
- ANXA1 (annexin A1)
- ARL6IP1 (ARL6 interacting reticulophagy regulator 1)
- ASPM (assembly factor for spindle microtubules)
- ATAD2 (ATPase family AAA domain containing 2)
- AURKA (aurora kinase A)
- AURKB (aurora kinase B)
- BIRC5 (baculoviral IAP repeat containing 5)
- BUB1 (BUB1 mitotic checkpoint serine/threonine kinase)
- CALD1 (caldesmon 1)
- CCNA2 (cyclin A2)
- CCNB2 (cyclin B2)
- CD40 (CD40 molecule)
- CDC20 (cell division cycle 20)
- CDCA3 (cell division cycle associated 3)
- CDCA8 (cell division cycle associated 8)
- CDK1 (cyclin dependent kinase 1)
- CENPA (centromere protein A)
- CENPE (centromere protein E)
- CENPF (centromere protein F)
- CENPN (centromere protein N)
- CEP55 (centrosomal protein 55)
- CFI (complement factor I)
- CLC (Charcot-Leyden crystal galectin)
- CLDN10 (claudin 10)
- CLEC2B (C-type lectin domain family 2 member B)
- COL10A1 (collagen type X alpha 1 chain)
- CSRP1 (cysteine and glycine rich protein 1)
- DAPK1 (death associated protein kinase 1)
- DEPDC1 (DEP domain containing 1)
- DLGAP5 (DLG associated protein 5)
- DNTTIP2 (deoxynucleotidyltransferase terminal interacting protein 2)
- DPYD (dihydropyrimidine dehydrogenase)
- EPHA3 (EPH receptor A3)
- EVI2A (ecotropic viral integration site 2A)
- FBXO5 (F-box protein 5)
- FGG (fibrinogen gamma chain)
- FRZB (frizzled related protein)
- GPC3 (glypican 3)
- GTSE1 (G2 and S-phase expressed 1)
- GUCY1A1 (guanylate cyclase 1 soluble subunit alpha 1)
- GULP1 (GULP PTB domain containing engulfment adaptor 1)
- HJURP (Holliday junction recognition protein)
- HMMR (hyaluronan mediated motility receptor)
- HSD17B2 (hydroxysteroid 17-beta dehydrogenase 2)
- IFI16 (interferon gamma inducible protein 16)
- IGF2BP3 (insulin like growth factor 2 mRNA binding protein 3)
- IGL (immunoglobulin lambda locus)
- INAVA (innate immunity activator)
- JCHAIN (joining chain of multimeric IgA and IgM)
- KCTD12 (potassium channel tetramerization domain containing 12)
- KIF11 (kinesin family member 11)
- KIF15 (kinesin family member 15)
- KIF18A (kinesin family member 18A)
- KIF18B (kinesin family member 18B)
- KIF20A (kinesin family member 20A)
- KIF23 (kinesin family member 23)
- KIF2C (kinesin family member 2C)
- KIF4A (kinesin family member 4A)
- KYNU (kynureninase)
- LUM (lumican)
- LXN (latexin)
- LYPD1 (LY6/PLAUR domain containing 1)
- MAD2L1 (mitotic arrest deficient 2 like 1)
- MDFIC (MyoD family inhibitor domain containing)
- MELK (maternal embryonic leucine zipper kinase)
- MKI67 (marker of proliferation Ki-67)
- MSH2 (mutS homolog 2)
- MYC (MYC proto-oncogene, bHLH transcription factor)
- NCAPG (non-SMC condensin I complex subunit G)
- NDC80 (NDC80 kinetochore complex component)
- NEK2 (NIMA related kinase 2)
- NPTX2 (neuronal pentraxin 2)
- NQO1 (NAD(P)H quinone dehydrogenase 1)
- NTS (neurotensin)
- OIP5 (Opa interacting protein 5)
- ORC1 (origin recognition complex subunit 1)
- PARPBP (PARP1 binding protein)
- PBK (PDZ binding kinase)
- PDGFC (platelet derived growth factor C)
- PDGFRA (platelet derived growth factor receptor alpha)
- PIMREG (PICALM interacting mitotic regulator)
- PLK1 (polo like kinase 1)
- PRKACB (protein kinase cAMP-activated catalytic subunit beta)
- PTPRO (protein tyrosine phosphatase receptor type O)
- RGS2 (regulator of G protein signaling 2)
- SAP30 (Sin3A associated protein 30)
- SCD (stearoyl-CoA desaturase)
- SHCBP1 (SHC binding and spindle associated 1)
- SLC38A1 (solute carrier family 38 member 1)
- SMC4 (structural maintenance of chromosomes 4)
- SPART (spartin)
- SPC25 (SPC25 component of NDC80 kinetochore complex)
- SPINK1 (serine peptidase inhibitor Kazal type 1)
- SRGN (serglycin)
- ST6GAL1 (ST6 beta-galactoside alpha-2,6-sialyltransferase 1)
- STEAP1 (STEAP family member 1)
- TBL1XR1 (TBL1X/Y related 1)
- TCP1 (t-complex 1)
- TFPI (tissue factor pathway inhibitor)
- THBS2 (thrombospondin 2)
- TM4SF1 (transmembrane 4 L six family member 1)
- TMEM45A (transmembrane protein 45A)
- TMPO (thymopoietin)
- TTK (TTK protein kinase)
- UBE2C (ubiquitin conjugating enzyme E2 C)
- UGT2B28 (UDP glucuronosyltransferase family 2 member B28)
- VCAN (versican)
- VNN1 (vanin 1)
